# Leflunomide-60 mg/kg in Corn Oil-Rat-Liver-5d

Organism: Rattus norvegicus
Source: Enrichr library DrugMatrix
Set type: genes differentially expressed in rat or human cells and tissues after a compound
Resource: https://ntp.niehs.nih.gov/drugmatrix/

Up-regulated or higher (304):
A2m, Acaa1b, Ace, Acox2, Acp2, Acsl4, Acta2, Adam10, Adora1, Adra1d, Afg3l2, Agt, Akr1a1, Aldh3a1, Anapc2, Anp32a, Ap2m1, Apoa1, Arf5, Arg1, Asic3, Asic4, Tat, Atf3, Atp1b1,
Atp6v0b, Bag3, Banf1, Bsg, Btg2, C3, C4bpa, C8b, C9, C9h2orf69, Capn15, Cavin3, Ccdc86, Ccng1, Ccr5, Cd14, Cd302, Cdc42, Cdc45, Cdkn1a, Cdo1, Ceacam1, Cfi, Chac1, Chrna1,
Ciapin1, Cideb, Cisd1, Clu, Cmpk1, Copb2, Cops9, Cpb2, Cpt1a, Creg1, Creld2, Cstb, Ctsl, Cxcl1, Cxcl9, Cyb5a, Cyp1a1, Cyp1a2, Cyp1b1, Cyp3a23-3a1, Dapk1, Ddhd1, Ddx24, Decr1, Desi2,
Dhrs1, Dmgdh, Dnajc3, Uox, Dohh, Dusp2, Eef1b2, Egln1, Eif2s1, Eif4a1, Emc10, Emc3, Emc6, Etf1, Etfb, Ets2, F10, F5, Faap24, Fads2, Fbxw5, Fetub, Fgb, Fh, Fkbp11,
Flna, Fmo3, Fmo5, Foxa3, G0s2, Gadd45a, Gatad2b, Gc, Gda, Gdf15, Gemin6, Ghdc, Gnmt, Gpha2, Grpel1, Gsta2, Gstm1, Gsta3, Haao, Herpud1, HIST1H4B, Hmgn1, Hmox1, Hp, Hpn, Hspa5,
Hspa8, Hspb8, Hspe1, Ibsp, Ifrd1, Itih3, Ivd, Jagn1, Katnbl1, Kcna2, Lage3, Lcat, Lcn2, Leng9, LOC302085, Luc7l2, Lyve1, Maml3, Manf, Mapk14, Mat1a, Mbd3, Mbl1, Mfsd2a, Mgat1,
Minpp1, Mknk1, Mrps5, Myd88, Ndufa3, Ndufa5, Ndufb11, Ndufs7, Nedd8, Nipsnap1, Nme2, Nqo1, Nradd, Nrbp2, Nudt4, Nupr1, Odc1, Orm1, P4hb, Pabir1, Pah, Park7, Pbld1, Pcolce, Pcsk6,
Pdia4, Pemt, Perp, Pgam1, Pgap6, Pkd2, Pkdcc, Pklr, Pkn3, Pla1a, Plau, Pold4, Polr2i, Pom121, Pon1, Ppm1f, Ppp2ca, Ppp4r3a, Prelid1, Prkar2a, Proc, Prpsap2, Psma2, Psma4, Psma6,
Psmb3, Psmb7, Psmc1, Psmc2, Psmc4, Psmd11, Psmd6, Psme1, Ptpn7, Pttg1ip, Rab17, Rab5if, Rai14, Ran, Rbm25l1, Rbm8a, Rcl1, Reep6, Retreg1, Retsat, Rexo2, RGD1563521, RGD1564906, Rnd2, Rnf10,
Rnf139, Rpl18, Rpl32, Rpl39, Rrp7a, S100b, Samm50, Sar1b, Sars1, Scn4a, Scp2, Sdc2, Sdf2l1, Sds, Sec22b, Selenbp1, Serpina10, Serpina11, Serpina3m, Serpina3n, Serping1, Shmt2, Slc17a5, Slc22a18, Slc25a25,
Slc27a2, Slc38a2, Slc3a2, Slc6a18, Slc7a12, Slurp1, Smad5, Smim14, Sod2, Spon2, Srxn1, Stap2, Stard10, Stat3, Stx18, Sub1, Sult1a1, Sumo3, Tln2, Tm4sf4, Tmed9, Tmem176a, Tnf, Tnfrsf11b, Tnfrsf12a,
Tnfrsf1a, Tnfrsf9, Tprg1l, Tpt1, Trappc6a, Trnt1, Tsku, Tst, Ttc1, Ube2b, Ube2f, Ube2g2, Ubqln1, Ubqln4, UGT1A6, Upb1, Use1, Usp18, Utp3, Vdr, Vps51, Vtn, Yars1, Yrdc, Ywhag,
Zeb1, Zfp36l1, Zfp787

Down-regulated or lower (296):
Dcxr Tmub1 Uqcrh Hsbp1 Ftcd Mif Sdhd HSD3B Crot Irf2bpl Hsd3b7 Csrp1 Hnrnpm C13h1orf115 Baat Lamp1 Sparc Mrps33 Ces1e Dnpep Hectd1 Ephx2 Dhtkd1 Aldh6a1 Msmo1
Plaat3 Prdx2 Comt Stac3 Glul Fbxo9 Gbe1 Rpl12 Sult2a1 Gabarap Aspg Fmo1 Acadl Akr7a3 Gjb1 Furin Aox1 Acss2 Gamt Fasn Slc22a7 Apoa5 Vdac3 Dpp4 Ang
Slc7a9 Tmem256 Avpr1a Oaf Eci3 Abcc6 Slco2b1 Itih4 Fabp7 Sert1 Isca2 Acy1 Dpys Cyp4f6 Selenof Tsc22d1 Rnf128 Ivns1abp Ahcy Abca8a Bkgd Cyp2a2 Acadvl Glyatl2 Cd1d1
Mgst1 Nr1h4 Cyp2c11 Mvd Ugt2b15 Dgat2 Igfbp3 Adipor2 Rnase4 Anpep Adtrp Atp5mc3 Atp5mf Sdhb Ces1c Hacl1 Ei24 Pon2 Dram2 Atp5f1a Ldha Bola1 Alb Mpc1 Fcgrt
Cyp2c6 Sypl1 Mgat4b Ndufb8 Phb2 Cyp2e1 Kank1 Cdc50a Adi1 Atp5po Rnf130 Cpa1 Fads1 Tars1 Prdx4 Nptxr Ptgr1 Hibadh Cxxc5 Tcp1 Pdia3 Grhpr Slc37a4 Aadac Aadat
Asgr2 Aldh3a2 Prlr Ddc Rida Map2k5 Cth Ehhadh Rps17 Cyp3a18 Otc Kmo Eif5 Hadh Nr0b2 Pnp Apoc1 Erlin1 Apoa2 Osgin1 Kynu Lypla1 Dio1 Tacr1 Prph
Depp1 Htra1 Gckr Gstt3 C4bpb Alad Sc5d Acsl1 Fcna Acly Vegfa Abcc2 RGD1565889 Rack1 Rps15 Atp5pb Adora3 Hsd17b2 Serpind1 Rps8 Slco1a1 Rps7-ps20 Rps19 Cldn3 Nlgn2
Nipsnap3a Crym Slc10a1 Ppp1r3c Fth1 Rpl10a Dynlt3 Slc22a1 Ier2 Carhsp1 Maob Cdh1 Srd5a1 Pck1 LOC120101643 Selenow Pgrmc1 Serpina3c Selenop Ankrd13c Akr1c14 Cyp2c22 Fabp1 Lipc Xpo7
Tent2 Ctdsp1 Rarres2 Klkb1 Dpyd Wbp1l Pfdn5 Cxcl12 Sec11a Rps11 Khk Cib2 Rbbp7 Clpx RGD1565157 Ndufb10 Acads Serf2 Dync1i2 Abcb11 Dnase1l3 Slc6a13 RGD1561181 Atp5mc2 Rpl10
Arhgef19 Inhbe Tmem150a Mdh2 Srsf5 Slc19a2 Acadm Adh1c Acox1 Nt5e Popdc2 Enpep Cyp2f4 Atp5mc1 Glod5 Serp1 Tram1 Nit2 Apcs LOC100125365 Acaa2 Abi1 Apoe Pgk1 Plbd2
Hsd17b6 Urah Rbp1 Ethe1 Alcam Hmgcs1 Hprt1 Rps6 Ctsc Lman1 Insig2 Prodh2 Snrnp25 Ca3 Diaph1 Txndc15 Tpcn1 Stt3b Pccb Plpp3 Ldhal1 Ugp2 Ctsf Enpp3 Hrg
Gls2 Stmn1 Nrep Pigr Rab29 Mrpl28 Cyp7a1 Hal Vkorc1 Nfe2l2 Hao2 Mogs Dhrs3 Yipf1 Babam2 Gusb Cox7b Adamtsl4 Pts Nnt Plekhb1
